# LJP005 A375 24H-NVP-BEZ235-0.37

Organism: Homo sapiens
Source: Enrichr library LINCS L1000 Chem Pert
Set type: genes differentially expressed after treatment with a drug or compound
Resource: https://clue.io/

Up-regulated or higher (123):
EIF3E, PAWR, SPATA20, MAFF, OXA1L, NEAT1, NPIPA1, EIF3G, DPH5, SLC35E2B, UTP14A, ASAH1, N4BP2L1, PPFIBP2, LTA4H, CAPN3, CSNK2A2, POLR1D, AVPI1, C6orf62, WDR45, KIZ, CLIC5, IPO7, RPL4,
NUPR1, ETHE1, VPS13C, CCNB1IP1, EPS8, DPP4, MYOF, SLC67A1, PARVA, CAMLG, ABHD11, H2AC25, STX1A, EIF3M, PTPRO, RRAGD, VAT1, TPP1, DNAJB2, RPL22, QARS, CTSS, CCN2, EIF4B, MYO5C,
CCNG2, SNHG32, MXI1, TM4SF1, MSLN, NAV2, SLC6A15, ANKRD10, PGLS, AHNAK2, ATM, NT5E, ITPR3, TYRP1, TAF1D, CDK5RAP3, IRS2, TRPS1, EIF3L, CHPT1, CTSK, MET, LETMD1, RPL14, SIK1,
IMPDH2, RSL1D1, EIF3F, PIGP, ICAM1, SLC25A6, GATAD1, ZNF277, CD55, NT5C2, SAMD4A, SQSTM1, EIF3D, RMND1, EEF1D, NPM1, RPL28, EIF3H, SH3YL1, GPNMB, TSPAN4, MLPH, DEPTOR, ANXA4, HACD1,
ABCC3, ASS1, PDCD4, ZNF91, PGGHG, EIF2S3, RIOK3, TFPI, IGBP1, GPA33, RNMT, CDK19, NPC1, NOP53, PABPC4, GSE1, SULT1A1, LGALS3, CYBRD1, LRPPRC, CDK7, FXR1, ST13

Down-regulated or lower (94):
- LMO2 (LIM domain only 2)
- PLEK (pleckstrin)
- GINS1 (GINS complex subunit 1)
- GINS3 (GINS complex subunit 3)
- AK4 (adenylate kinase 4)
- GCLM (glutamate-cysteine ligase modifier subunit)
- MELK (maternal embryonic leucine zipper kinase)
- APMAP (adipocyte plasma membrane associated protein)
- SNRPG (small nuclear ribonucleoprotein polypeptide G)
- KMO (kynurenine 3-monooxygenase)
- DLGAP5 (DLG associated protein 5)
- HSPA14 (heat shock protein family A (Hsp70) member 14)
- REEP1 (receptor accessory protein 1)
- GSTA1 (glutathione S-transferase alpha 1)
- TIAM1 (TIAM Rac1 associated GEF 1)
- CCND3 (cyclin D3)
- SPARC (secreted protein acidic and cysteine rich)
- DBF4 (DBF4-CDC7 kinase regulatory subunit)
- DDIT4 (DNA damage inducible transcript 4)
- CREB1 (cAMP responsive element binding protein 1)
- PPP1R1A (protein phosphatase 1 regulatory inhibitor subunit 1A)
- MYBL2 (MYB proto-oncogene like 2)
- PSPH (phosphoserine phosphatase)
- POLE2 (DNA polymerase epsilon 2, accessory subunit)
- MGP (matrix Gla protein)
- H4C3 (H4 clustered histone 3)
- EFEMP1 (EGF-like fibulin extracellular matrix protein 1)
- ALDH3B2 (aldehyde dehydrogenase 3 family member B2)
- TF (transferrin)
- CCNE2 (cyclin E2)
- TMPO (thymopoietin)
- LMNB1 (lamin B1)
- SDF2L1 (stromal cell derived factor 2 like 1)
- PIK3R1 (phosphoinositide-3-kinase regulatory subunit 1)
- ARHGDIB (Rho GDP dissociation inhibitor beta)
- MCM10 (minichromosome maintenance 10 replication initiation factor)
- RRM2 (ribonucleotide reductase regulatory subunit M2)
- ALDOC (aldolase, fructose-bisphosphate C)
- G0S2 (G0/G1 switch 2)
- TMSB15A (thymosin beta 15A)
- UCHL1 (ubiquitin C-terminal hydrolase L1)
- CDC25A (cell division cycle 25A)
- PRKAR2B (protein kinase cAMP-dependent type II regulatory subunit beta)
- SPARCL1 (SPARC like 1)
- IGFBP2 (insulin like growth factor binding protein 2)
- PTGDS (prostaglandin D2 synthase)
- RAD51C (RAD51 paralog C)
- NUDT1 (nudix hydrolase 1)
- PFKFB3 (6-phosphofructo-2-kinase/fructose-2,6-biphosphatase 3)
- CCNF (cyclin F)
- COL3A1 (collagen type III alpha 1 chain)
- TUBB2A (tubulin beta 2A class IIa)
- MSX1 (msh homeobox 1)
- KCTD12 (potassium channel tetramerization domain containing 12)
- AKR1C2 (aldo-keto reductase family 1 member C2)
- MLLT11 (MLLT11 transcription factor 7 cofactor)
- ARHGEF6 (Rac/Cdc42 guanine nucleotide exchange factor 6)
- LAPTM5 (lysosomal protein transmembrane 5)
- GLCE (glucuronic acid epimerase)
- RAD54B (RAD54 homolog B)
- TUBG1 (tubulin gamma 1)
- SERPING1 (serpin family G member 1)
- CDK1 (cyclin dependent kinase 1)
- CSTA (cystatin A)
- E2F8 (E2F transcription factor 8)
- CLU (clusterin)
- FABP5 (fatty acid binding protein 5)
- CA2 (carbonic anhydrase 2)
- APP (amyloid beta precursor protein)
- CCNA2 (cyclin A2)
- NTS (neurotensin)
- TPM4 (tropomyosin 4)
- CDC42 (cell division cycle 42)
- ITGAE (integrin subunit alpha E)
- FEN1 (flap structure-specific endonuclease 1)
- PDIA3 (protein disulfide isomerase family A member 3)
- COL1A1 (collagen type I alpha 1 chain)
- GGH (gamma-glutamyl hydrolase)
- DEFB1 (defensin beta 1)
- ANP32E (acidic nuclear phosphoprotein 32 family member E)
- IDI1 (isopentenyl-diphosphate delta isomerase 1)
- AKR1C1 (aldo-keto reductase family 1 member C1)
- CDC6 (cell division cycle 6)
- IGFBP5 (insulin like growth factor binding protein 5)
- PTHLH (parathyroid hormone like hormone)
- SPC25 (SPC25 component of NDC80 kinetochore complex)
- FGFR3 (fibroblast growth factor receptor 3)
- NAV3 (neuron navigator 3)
- RBP1 (retinol binding protein 1)
- SHCBP1 (SHC binding and spindle associated 1)
- TSPAN13 (tetraspanin 13)
- PPP2R1B (protein phosphatase 2 scaffold subunit Abeta)
- HSPA1A (heat shock protein family A (Hsp70) member 1A)
- PLOD2 (procollagen-lysine,2-oxoglutarate 5-dioxygenase 2)
